Gene list: SRI
Organism: Homo sapiens
Source: Harmonizome dataset CM4AI KOLF21J CRISPRi Gene Perturbation Atlas
Set type: gene perturbation
Association: gene-gene perturbation associations by differential expression of gene A following perturbation of gene B
Measurement: gene expression by RNA-seq
sorcin. This gene encodes a calcium-binding protein with multiple E-F hand domains that relocates from the cytoplasm to the sarcoplasmic reticulum in response to elevated calcium levels. In addition to regulating intracellular calcium homeostasis it also modulates excitation-contraction coupling in the heart. Alternative splicing results in multiple transcript variants encoding distinct proteins. Multiple pseudogenes exist for this gene. [provided by RefSeq, Mar 2012] (NCBI Entrez Gene Database, 6717)

Increased expression (265):
SERF1A AKR1D1 STING1 TMEM81 SCEL IER5L SLC4A1 ARGFX BFSP2 SPATA9 TLR5 MYH15 CD70 IRF8 TLE6 KASH5 SLC22A10 TMEM86A ACOT1 ZNF831 MYO3B CRYGB MPIG6B SEMA7A SIGLEC9
CCL5 PAX3 TYRP1 SLC5A7 EPS8L3 HLX OR10A2 HES3 ZNF285 NKAPL IL22RA2 FGD2 ATOH8 MC4R GNLY ASB12 PLXNB3 NPIPA8 SETSIP TREML1 OR52E5 SLC37A2 MYO1G KLLN SPX
LDHC MPP4 RNF34 LGR5 ADAT3 GNG13 HCRTR2 SCAF8 PPP1R8 TTLL8 GUCY2F C1orf146 TMEM71 GLRA3 WSB1 TNFAIP8 SHD PRR22 TMPRSS11F SPMIP10 CPHXL2 SEPTIN10 ROPN1L RAX2 TRPC7
SPRR2B MLN TBC1D3L ABCC11 TREX2 FOXC2 GUCY1A1 VEGFD SPMIP9 LITAFD LY6S-AS1 PPIAP39 KIF1C-AS1 H2BK1 LOC122526780 LOC124904542 H2AC1 ELOA2 MATCAP2 TMEM190 TTR RNF113B CACNA1S MSX2 PTP4A1
BBS4 TNFRSF18 PCDHA7 LIPJ ATP13A5 FRMD5 SBK3 PRRT4 LENG1 MYL10 CARM1 HTR3C CLEC6A PCDHGC4 ASIC3 LRRC71 PLEK2 RMND5B MS4A13 ATP2B3 TMEM212 ABCA10 EDN3 LCT GSTT2B
RSPH10B2 CLRN2 QNG1 GCOM1 GLOD5 NOX3 TIGD3 KLHL41 OAZ3 OR56A3 OXGR1 TMIGD2 FZD1 DNAJC28 TRIM24 DMTN ZNF671 B4GALT5 CPSF4L KCNC3 CASS4 PCDHGB1 ZSCAN4 SCRN1 PLET1
CRTAM TCAP ALDH3A1 RASA1 POU4F3 CPLX2 KCNA5 ESPNL OTP CASQ1 SRD5A2 CCDC170 OR52N4 SLC38A3 OR5B2 SPINK9 CLEC4D NUPR1 DNTT PLA1A PCDHA11 C8G PRR35 PROS1 NRP1
DLX5 INCA1 RAD9B TEX35 CYP2C19 RBP4 CETP GHRH TRPM5 VPREB3 CD226 TRPM1 CIB3 NEUROD1 CACNG3 TAS2R46 ANKRD2 SLC28A1 GGN ANPEP MEIG1 HECW2 CLCF1 STEAP4 FAM9C
NUTM2B PMCH SGCG FADS6 PPEF2 CAMK1G SMCO2 CERCAM PCDHGA11 TECRL BNC1 SEMA6A SPTLC2 ZNF202 R3HDM1 NPSR1 CDK20 TOX EOGT OTX2 PRR12 VCX ARHGAP27 DCTPP1 SFPQ
RNF138 NMRK2 EDEM1 GLMP ZNF713 TSC22D1 CAMK1D AVL9 ABTB2 FLNC NGFR LAMC2 CCDC47 ACVR1C UVSSA MBNL1 FAM222B LHFPL1 TNKS B3GNT7 CRYL1 CYB5R5 FAM174A DHODH PLCH1
TFIP11 NOC4L FBXO11 ADA BTRC SNX32 GOLGA1 RBM19 VPS36 MPDU1 FOXN3 LAMC1 C4orf46 PRKCD ZNF540

Decreased expression (109):
- MBD3 (methyl-CpG binding domain protein 3)
- C1orf53 (chromosome 1 open reading frame 53)
- PYDC1 (pyrin domain containing 1)
- AGT (angiotensinogen)
- EIF4E3 (eukaryotic translation initiation factor 4E family member 3)
- FAM221A (family with sequence similarity 221 member A)
- GPA33 (glycoprotein A33)
- PARS2 (prolyl-tRNA synthetase 2, mitochondrial)
- LECT2 (leukocyte cell derived chemotaxin 2)
- PRDX1 (peroxiredoxin 1)
- IRX4 (iroquois homeobox 4)
- ARHGAP15 (Rho GTPase activating protein 15)
- FOXJ1 (forkhead box J1)
- SETD1A (SET domain containing 1A, histone lysine methyltransferase)
- PNPLA8 (patatin like domain 8, phospholipase A2)
- OSER1 (oxidative stress responsive serine rich 1)
- KRTAP13-4 (keratin associated protein 13-4)
- MPZ (myelin protein zero)
- IGFBP6 (insulin like growth factor binding protein 6)
- PLIN4 (perilipin 4)
- DHDH (dihydrodiol dehydrogenase)
- SRI (sorcin)
- KLHL35 (kelch like family member 35)
- PMPCB (peptidase, mitochondrial processing subunit beta)
- GJB5 (gap junction protein beta 5)
- P2RY2 (purinergic receptor P2Y2)
- SLBP (stem-loop histone mRNA binding protein)
- LRRC37A (leucine rich repeat containing 37A)
- LYNX1 (Ly6/neurotoxin 1)
- ABCG5 (ATP binding cassette subfamily G member 5)
- F7 (coagulation factor VII)
- RNASE4 (ribonuclease A family member 4)
- MROH1 (maestro heat like repeat family member 1)
- C10orf90 (chromosome 10 open reading frame 90)
- KCNH3 (potassium voltage-gated channel subfamily H member 3)
- SPA17 (sperm autoantigenic protein 17)
- UBQLN2 (ubiquilin 2)
- XKR7 (XK related 7)
- EME2 (essential meiotic structure-specific endonuclease subunit 2)
- CAMK2A (calcium/calmodulin dependent protein kinase II alpha)
- PELI3 (pellino E3 ubiquitin protein ligase family member 3)
- RPL3 (ribosomal protein L3)
- CFAP47 (cilia and flagella associated protein 47)
- SLC1A2 (solute carrier family 1 member 2)
- STX11 (syntaxin 11)
- ROCK1 (Rho associated coiled-coil containing protein kinase 1)
- AKR7A3 (aldo-keto reductase family 7 member A3)
- H4C12 (H4 clustered histone 12)
- NMBR (neuromedin B receptor)
- TEX29 (testis expressed 29)
- GRIN1 (glutamate ionotropic receptor NMDA type subunit 1)
- TREH (trehalase)
- MATN1 (matrilin 1)
- PKLR (pyruvate kinase L/R)
- FNDC9 (fibronectin type III domain containing 9)
- DAND5 (DAN domain BMP antagonist family member 5)
- MMP2 (matrix metallopeptidase 2)
- SHOX2 (SHOX homeobox 2)
- CNTF (ciliary neurotrophic factor)
- MAGI2 (membrane associated guanylate kinase, WW and PDZ domain containing 2)
- CUTA (cutA divalent cation tolerance homolog)
- GADD45A (growth arrest and DNA damage inducible alpha)
- MRPS21 (mitochondrial ribosomal protein S21)
- TSLIG3C (tRNA splicing ligase complex subunit 3C)
- PYGM (glycogen phosphorylase, muscle associated)
- HMCN2 (hemicentin 2)
- SCAF11 (SR-related CTD associated factor 11)
- B4GALNT3 (beta-1,4-N-acetyl-galactosaminyltransferase 3)
- GTF2E1 (general transcription factor IIE subunit 1)
- ZNF883 (zinc finger protein 883)
- SH2D3A (SH2 domain containing 3A)
- ABRAXAS2 (abraxas 2, BRISC complex subunit)
- SDK1 (sidekick cell adhesion molecule 1)
- TUBD1 (tubulin delta 1)
- VIPR2 (vasoactive intestinal peptide receptor 2)
- GMPPB (GDP-mannose pyrophosphorylase B)
- INAFM1 (InaF motif containing 1)
- CD247 (CD247 molecule)
- MIEF2 (mitochondrial elongation factor 2)
- EYA2 (EYA transcriptional coactivator and phosphatase 2)
- GLB1L2 (galactosidase beta 1 like 2)
- TAX1BP3 (Tax1 binding protein 3)
- TMEM175 (transmembrane protein 175)
- SNRPF (small nuclear ribonucleoprotein polypeptide F)
- RPL13 (ribosomal protein L13)
- PGM2L1 (phosphoglucomutase 2 like 1)
- NACA (nascent polypeptide associated complex subunit alpha)
- ZNF91 (zinc finger protein 91)
- RPL32 (ribosomal protein L32)
- SLC41A3 (solute carrier family 41 member 3)
- PPHLN1 (periphilin 1)
- APOM (apolipoprotein M)
- GPR87 (G protein-coupled receptor 87)
- BCDIN3D (BCDIN3 domain containing RNA methyltransferase)
- MMP19 (matrix metallopeptidase 19)
- MIMS2 (mitochondrial inner membrane structural 2)
- DLGAP3 (DLG associated protein 3)
- S100A13 (S100 calcium binding protein A13)
- C1QL1 (complement C1q like 1)
- CDKL1 (cyclin dependent kinase like 1)
- UBB (ubiquitin B)
- ZCWPW1 (zinc finger CW-type and PWWP domain containing 1)
- LEPR (leptin receptor)
- LGALS3 (galectin 3)
- MAK (male germ cell associated kinase)
- KDM3B (lysine demethylase 3B)
- LCK (LCK proto-oncogene, Src family tyrosine kinase)
- CCNB2 (cyclin B2)
- LRCH3 (leucine rich repeats and calponin homology domain containing 3)
